# nystatin

Organism: Homo sapiens
Source: Harmonizome dataset LINCS L1000 CMAP Chemical Perturbation Consensus Signatures
Set type: small molecule perturbation
Association: gene-small molecule associations by differential expression of gene following small molecule perturbation
Measurement: gene expression by L1000 assay

A polyene macrolide antibiotic; part of the nystatin complex produced by several Streptococcus species. The keto-form of nystatin A1. (Chemical Entities of Biological Interest Ontology, CHEBI_7660)

Increased expression (5):
- GLI2 (GLI family zinc finger 2)
- ARMH3 (armadillo like helical domain containing 3)
- TNIP1 (TNFAIP3 interacting protein 1)
- COQ7 (coenzyme Q7, hydroxylase)
- STAT5B (signal transducer and activator of transcription 5B)

Decreased expression (4):
PROS1 CHN1 DDO WASHC4
